Organism: Mus musculus
Source: Enrichr library RNAseq Automatic GEO Signatures Mouse
Set type: genes differentially expressed between conditions of a GEO RNA-seq study

Up-regulated or higher (250):
Aadat, Abat, Abcb4, Abcc10, Acsf2, Acsl1, Acy3, Adh4, Adhfe1, Adrb3, Adtrp, Agt, Agxt2, Aldh1b1, Amdhd1, Ank2, Antxr2, Anxa2, Aox3, Apol7a, Apol7e, Apon, Arhgap26, Arhgef19, Asic5,
Atg4a, Atp11c, B3galt5, B4galnt3, Bace2, BC024139, BC026585, Bckdhb, Bcl7c, Bhmt, Bhmt-ps1, Ca1, Ca14, Capn11, Capn8, Cc2d2a, Ccdc107, Ccdc171, Cdkl5, Cebpb, Cebpd, Cenpm, Ces1b, Ces3a, Cfap53,
Cfhr1, Chrm3, Cimip5, Cip2a, Clcn2, Clic5, Cmbl, Colec12, Cth, Cyp26a1, Cyp2a12, Cyp2a5, Cyp2b9, Cyp2c50, Cyp2d34, Cyp2d41-ps, Cyp2d9, Cyp2u1, Cyp4v3, Daam1, Dbp, Dcxr, Dgka, Dglucy, Dio1,
Dnah7b, Dnlz, Dock4, Dop1b, Gpt, Dqx1, Eda2r, Efna5, Elapor1, Enho, Enpp5, Epha5, Erdr1x, Fam193b, Fam234b, Fam25a, Fam81a, Fbxo36, Fgfr1, Fzd8, Galnt11, Gcgr, Gdpd5, Gm10382, Gm13722,
Gm15502, Gm16332, Gm17132, GM17571, Gm18635, Gm29666, Gm37102, Gm37515, Gm42718, Gm42927, Gm4459, Gm44715, Gm5108, Gm8941, Gna14, Gpr155, Gpx1, Grik5, H2ac19, H2bc6, H3c14, H3c15, H4c16, Hal, Hdac3,
Hectd2, Hexb, Hexd, Hsd3b3, Ifi27l2b, Ifrd1, Ift122, Igfbp4, Inca1, Inf2, Inhbc, Jak3, Jund, Kif5a, Kifc3, Klhdc8b, Kmo, Krt23, Lect2, Lonp2, Lrg1, Lrp11, Lrrc8d, Lrtm1, Mmp19,
Mrgprc2-ps, Mug1, Mug2, Mup-ps12, Mup-ps14, Mup-ps16, Mup-ps8, Mup10, Mup16, Myh14, Mylk, Myom3, Nat8f2, Ncam2, Ndnf, Ndrg2, Neb, Nlrp6, Nmnat3, Nnmt, Npr2, Orm3, Palld, Pde7b, Pgap6,
Phldb2, Pigr, Plk3, Plxna2, Ppfibp2, Ppp2r3d, Prex1, Prkdc, Prodh2, Rab30, Raet1d, Raet1e, Rarres2, Rasgrp2, Rfx4, Ripor2, Rnaset2a, Rogdi, RP23-220F20.2, Rsad1, Rtn4ip1, Sardh, Scand1, Sdc1, Sh3pxd2a,
Slc12a7, Slc12a9, Slc13a3, Slc16a12, Slc16a2, Slc22a7, Gda, Mup1, Slc25a21, Slc25a35, Slc2a9, Slc41a2, Slc46a3, Slc47a1, Slc9b2, Sned1, Srebf1, Steap3, Sult1b1, Sult5a1, Suox, Syt1, Syt11, Tafa5, Tert,
Them7, Thsd4, Tlcd2, Tln2, Tm4sf1, Tmem123, Tmem184c, Tmem19, Tmem237, Tmem238, TMEM28, Tmem86b, Tpk1, Trem2, Trim14, Trp53inp1, Tsc22d1, Ttc38, Uaca, Ugt3a1, Uroc1, Wnt5b, Wwc1, Zfhx2, Zfp771

Down-regulated or lower (250):
Abracl, Acaca, Acacb, Acp3, Acsl5, Acss2, Aldh18a1, Ankrd27, Apcs, Apol7b, Apom, Aqp8, Ar, Arhgdia, Arpc1b, Arrdc3, As3mt, Asap2, Atg16l2, Atp6v1g1, B4galnt1, Bin1, Bst2, Camk1d, Casp3,
Ccdc24, Ccdc69, Cd52, Cd74, Cd9, Cdkn1a, Cdpf1, Cecr2, Cfap20dc, Chml, Chrna4, Ciao2b, Cotl1, Coxfa4, Cs, Ctsa, Ctsd, Ctsz, Cxcl13, Cyb5r3, Cyba, Cyp17a1, Cyp2c67, Cyp2c68, Cyp4a12a,
Dact2, Dapk2, Dbi, Defb1, Dlat, Dll1, Dntt, Dpp9, Dynlt3, Egr2, Eif4ebp2, Eif4ebp3, Elovl2, Elovl5, Elovl6, Epas1, Epb41l1, Fabp5, Fads1, Fau, Fes, Fkbp14, Fkbp3, Fkbp5, Fmo4,
Fuom, Fzd7, G6pdx, Gabbr2, Galc, Rgs16, Gimap9, Gm10123, Gm12103, Gm12918, Gm26712, Gm28438, Gm2a, Gpam, Gpi1, Gramd4, Gria3, Gstm6, H2-Aa, H2-Ab1, H2-Eb1, H2-Q1, H2-Q7, Hamp2, Hes1,
Homer2, Hopx, Ighm, Igsf8, Ihh, Inmt, Irf1, Jade2, Klk1b4, Laptm5, Lepr, Lpin1, Lpl, Lsr, Lyz2, Maged1, Man2a2, Mif, Mmp14, Mob3b, Mpzl1, Mr1, Myo1e, Naip2, Nat8f7,
Ndufa6, Ndufa8, Ndufb8, Nipal1, Nkiras2, Nmrk2, Nop10, Npc2, Nrn1, Nudcd1, Ocln, Oser1, Ost4, Pafah1b3, Pcgf6, Pclo, Pdcd4, Pdcd5-ps, Pdk1, Pdzk1ip1, Peg10, Pfkfb1, Pfkfb3, Pgd, Pgrmc2,
Phf23, Phpt1, Pik3c2a, Plekhf1, Plin3, Plpp2, Pltp, Pnpla3, Pnpla5, Pogk, Ppp1r10, Ppp1r1b, Prss8, Pter, Qdpr, Qtman, Rab9, Rac2, Ralgps1, Ralgps2, Rdh11, Rdh9, Rec8, Reep5, Renbp,
Rgs3, Rhoc, Rhou, Rnd2, Rnf144a, Rnf145, Rpl14, Rpl28, Rpl36al, Rpl37a, Rpl39, Rps16-ps2, Rps19, Rps21, Rps24, Rps27a, Rps5, Rps6, Rps9, Samm50, Scap, Scd1, Scd2, Sebox, Septin5,
Sertad3, Sigmar1, Sinhcaf, Ska2, Slc22a28, Slc2a4, Slc44a1, Slc5a3, Slc6a8, Slc7a7, Slco1a1, Smad9, Smg1, Sms-ps, Snap29, Socs7, Sorl1, Spaca6, Srd5a1, Srgap3, St3gal5, St6gal1, Sytl5, Tbc1d2b, Tbc1d8,
Me1, Tent5a, Tent5c, Tlcd1, Tm7sf2, Tmed2b, Tmem267, Tpst2, Tsc22d4, Tuba1b, Tubb5, Txnl1, Uba52rt, Ugt1a5, Ugt1a9, Vegfb, Wbp1l, Wdr82, Ybx3, Ypel2, Zbtb16, Zfp120, Zfp960, Zfp969, Zfyve26

Set: Hepatocytes High-Fat Fed C57Bl GSE133400 1
Study: GSE133400
